Organism: Homo sapiens
Source: Enrichr library LINCS L1000 Chem Pert
Set type: genes differentially expressed after treatment with a drug or compound
Resource: https://clue.io/

Up-regulated or higher (131):
- ABCC3 (ATP binding cassette subfamily C member 3)
- ABHD4 (abhydrolase domain containing 4, N-acyl phospholipase B)
- ACBD3 (acyl-CoA binding domain containing 3)
- ADM (adrenomedullin)
- AKAP13 (A-kinase anchoring protein 13)
- AKR1B10 (aldo-keto reductase family 1 member B10)
- AKR1C1 (aldo-keto reductase family 1 member C1)
- AKR1C2 (aldo-keto reductase family 1 member C2)
- AKR1C3 (aldo-keto reductase family 1 member C3)
- ALDH3A1 (aldehyde dehydrogenase 3 family member A1)
- AMOTL2 (angiomotin like 2)
- APPBP2 (amyloid beta precursor protein binding protein 2)
- ASCC3 (activating signal cointegrator 1 complex subunit 3)
- ATF3 (activating transcription factor 3)
- BEX1 (brain expressed X-linked 1)
- C1QB (complement C1q B chain)
- CAB39 (calcium binding protein 39)
- CD163 (CD163 molecule)
- CD300A (CD300a molecule)
- CD52 (CD52 molecule)
- CD55 (CD55 molecule (Cromer blood group))
- CDC42BPA (CDC42 binding protein kinase alpha)
- CDKN1A (cyclin dependent kinase inhibitor 1A)
- CEACAM6 (CEA cell adhesion molecule 6)
- CES1 (carboxylesterase 1)
- CHN1 (chimerin 1)
- CYP1A1 (cytochrome P450 family 1 subfamily A member 1)
- DDB2 (damage specific DNA binding protein 2)
- DDIT3 (DNA damage inducible transcript 3)
- DIAPH2 (diaphanous related formin 2)
- DUSP1 (dual specificity phosphatase 1)
- DUSP4 (dual specificity phosphatase 4)
- EFEMP1 (EGF-like fibulin extracellular matrix protein 1)
- EFNA1 (ephrin A1)
- EGFR (epidermal growth factor receptor)
- ELF3 (E74 like ETS transcription factor 3)
- EPAS1 (endothelial PAS domain protein 1)
- EPS8 (EGFR pathway substrate 8, signaling adaptor)
- ERBB2 (erb-b2 receptor tyrosine kinase 2)
- ETS2 (ETS proto-oncogene 2, transcription factor)
- FEM1B (fem-1 homolog B)
- FOSL1 (FOS like 1, AP-1 transcription factor subunit)
- FOXJ3 (forkhead box J3)
- FTH1 (ferritin heavy chain 1)
- GADD45A (growth arrest and DNA damage inducible alpha)
- GBP2 (guanylate binding protein 2)
- GCLC (glutamate-cysteine ligase catalytic subunit)
- GDF15 (growth differentiation factor 15)
- GPX2 (glutathione peroxidase 2)
- GSE1 (Gse1 coiled-coil protein)
- H2AC6 (H2A clustered histone 6)
- H2BC21 (H2B clustered histone 21)
- H2BC5 (H2B clustered histone 5)
- HBP1 (HMG-box transcription factor 1)
- HES1 (hes family bHLH transcription factor 1)
- HMOX1 (heme oxygenase 1)
- HSPA6 (heat shock protein family A (Hsp70) member 6)
- ICA1 (islet cell autoantigen 1)
- ID1 (inhibitor of DNA binding 1)
- IER5 (immediate early response 5)
- IFNGR1 (interferon gamma receptor 1)
- IFRD1 (interferon related developmental regulator 1)
- KDM3A (lysine demethylase 3A)
- KLF10 (KLF transcription factor 10)
- KLF4 (KLF transcription factor 4)
- KLF5 (KLF transcription factor 5)
- KLF7 (KLF transcription factor 7)
- KYNU (kynureninase)
- LIMCH1 (LIM and calponin homology domains 1)
- LMO3 (LIM domain only 3)
- MAFB (MAF bZIP transcription factor B)
- MIR22HG (MIR22 host gene)
- MMP7 (matrix metallopeptidase 7)
- MS4A6A (membrane spanning 4-domains A6A)
- MSLN (mesothelin)
- MT1X (metallothionein 1X)
- NACC2 (NACC family member 2)
- NAMPT (nicotinamide phosphoribosyltransferase)
- NCAM1 (neural cell adhesion molecule 1)
- NCK1 (NCK adaptor protein 1)
- NEBL (nebulette)
- NINJ1 (ninjurin 1)
- NQO1 (NAD(P)H quinone dehydrogenase 1)
- NRCAM (neuronal cell adhesion molecule)
- PALLD (palladin, cytoskeletal associated protein)
- PAN2 (poly(A) specific ribonuclease subunit PAN2)
- PDGFA (platelet derived growth factor subunit A)
- PER2 (period circadian regulator 2)
- PLCB4 (phospholipase C beta 4)
- RAB9A (RAB9A, member RAS oncogene family)
- RAP1GAP (RAP1 GTPase activating protein)
- RB1CC1 (RB1 inducible coiled-coil 1)
- RGCC (regulator of cell cycle)
- RIOK3 (RIO kinase 3)
- RLF (RLF zinc finger)
- RND3 (Rho family GTPase 3)
- RPS27L (ribosomal protein S27 like)
- RSL1D1 (ribosomal L1 domain containing 1)
- S100A8 (S100 calcium binding protein A8)
- SAT1 (spermidine/spermine N1-acetyltransferase 1)
- SCG5 (secretogranin V)
- SCNN1A (sodium channel epithelial 1 subunit alpha)
- SESN1 (sestrin 1)
- SMAD3 (SMAD family member 3)
- SOCS2 (suppressor of cytokine signaling 2)
- SOX9 (SRY-box transcription factor 9)
- SQSTM1 (sequestosome 1)
- SULF1 (sulfatase 1)
- SULT1A1 (sulfotransferase family 1A member 1)
- SYT17 (synaptotagmin 17)
- TBC1D15 (TBC1 domain family member 15)
- TBX3 (T-box transcription factor 3)
- TIPARP (TCDD inducible poly(ADP-ribose) polymerase)
- TMOD1 (tropomodulin 1)
- TMT1A (thiol methyltransferase 1A)
- TNFRSF10B (TNF receptor superfamily member 10b)
- TP53I3 (tumor protein p53 inducible protein 3)
- TRIM16 (tripartite motif containing 16)
- TRIM22 (tripartite motif containing 22)
- TRIM29 (tripartite motif containing 29)
- TSC22D3 (TSC22 domain family member 3)
- TSKU (tsukushi, small leucine rich proteoglycan)
- TSPAN7 (tetraspanin 7)
- TUT7 (terminal uridylyl transferase 7)
- TXNRD1 (thioredoxin reductase 1)
- VEGFA (vascular endothelial growth factor A)
- WASHC4 (WASH complex subunit 4)
- WNT5A (Wnt family member 5A)
- YPEL5 (yippee like 5)
- ZMAT3 (zinc finger matrin-type 3)
- ZNF451 (zinc finger protein 451)

Down-regulated or lower (94):
SQLE, CHEK2, IFIT1, MELK, GREB1, HOXC6, OAT, TMEM97, SLC1A4, TRIP13, GINS1, CCNA2, SEPHS1, MCAM, ACOT7, MCM10, CXCL5, TIMELESS, B3GNT1, PLIN3, ATAD2, SKP2, PRSS23, ARPC1A, CDC25A,
MCM5, MAGED1, CTSH, KDELR3, TUBB, MYCBP, DHCR7, ENDOD1, MYBL2, CDK2, LAPTM4B, CYB5R3, ANP32E, HSPD1, ATP1B3, EBP, MCM7, TUBG1, COL3A1, MICALL1, CDC6, EVL, RRM2, HSPA2, SST,
CEACAM1, PTGIS, PBK, HPRT1, POLE2, MAD2L1, DNAJA1, TSPAN13, GINS2, TYMS, DTL, CDK2AP1, CXCL1, CENPN, TUBA1A, HSPA8, ASNS, FEN1, FKBP11, PYCR1, HMG20B, PLOD1, PCLAF, NPY1R, TGFBR3,
MYD88, MCM6, PEBP1, TYRP1, TBCB, STMN1, SDC2, FABP5, TK1, HNRNPAB, LMNB1, BDH1, CPM, SCD, DSCC1, BRCA1, SNX10, HSP90AA1, ACLY

Gene set: LJP006 MCF7 24H-QL-XII-47-1.11
